Gene list: TNIP1
Organism: Homo sapiens
Source: Harmonizome dataset LINCS L1000 CMAP CRISPR Knockout Consensus Signatures
Set type: gene perturbation
Association: gene-gene associations by differential expression of gene A following perturbation of gene B
Measurement: gene expression by L1000 assay
TNFAIP3 interacting protein 1. This gene encodes an A20-binding protein which plays a role in autoimmunity and tissue homeostasis through the regulation of nuclear factor kappa-B activation. Mutations in this gene have been associated with psoriatic arthritis, rheumatoid arthritis, and systemic lupus erythematosus. Multiple transcript variants encoding different isoforms have been found for this gene. [provided by RefSeq, Nov 2011] (NCBI Entrez Gene Database, 10318)
Link: https://ncbi.nlm.nih.gov/gene/10318

Increased expression (250):
SSBP2, CTSZ, G0S2, SLC38A1, KRT14, JMJD6, TIMP3, SRPX, TACSTD2, AKR1C2, BRD2, S100P, SMAD7, LGALS4, USP7, KIF5B, BMP4, GNA11, KRT19, FCGBP, POLR2D, RGCC, MBL2, CHI3L1, CCN2,
HSPA1A, TM4SF1, KMT5B, BRD4, SOX9, AZGP1, STAT3, KRT7, TUBB2A, TIMM22, NFATC3, YBX3, CRYAB, NID2, KRT17, PLAAT3, THBS4, LTBP2, COL6A3, ANKRD11, TM9SF3, AOC1, SLC39A6, SLPI, MED13,
S100A2, NBPF10, PPFIA1, FABP4, MT1X, CUX1, NAA15, MME, USP47, CXCL8, EIF4G1, BAMBI, KLF6, DUSP4, CLCA1, CEMIP, ACSL1, NVL, MT1H, GOLGA8A, DEFA5, HP, HTRA1, ABCC3, MYC,
AMDHD2, RTN2, CNTN1, SYBU, AKR1C1, DOK5, MEN1, OXA1L, OLFM4, IL1R1, INSR, MCM2, ACTN4, UBE2S, ENC1, CA12, MT1HL1, FN1, CLTB, CCDC85B, PRRG1, SOX4, LAMB3, CDH17, KRT15,
WASL, CHD1, TGFBR2, PFKFB3, UAP1, PPL, KDM2A, PAMR1, ACSL3, ADM, PITX3, MIR22HG, PTPRE, SLIT2, SIX1, EFNA1, TAGLN, DDX11, GRK2, TENT5A, MUC2, KLF13, STEAP3, SLC35D1, NNT,
SRC, RRAGC, KIF14, SERPINF1, LOXL2, ZIC1, S100A11, ZNF331, ANKRD12, NAPA, SNAPC1, STK26, PDPK1, EMP1, DLK1, DNAJC6, CD9, COL16A1, EPS8L3, GLUL, FNDC3B, SLC2A6, HBEGF, TUBB2B, EIF4G3,
NFKBIA, HSPH1, NPC1, NRIP3, MTA1, ATP1A2, SIK1, CFD, REG1A, BAZ2A, GSPT1, NR4A2, CREB3L1, KLF5, MT2A, NXF1, ATG2A, CRK, MCTP1, MVP, SLC12A2, APMAP, PHACTR2, MDK, NPIPA1,
HMOX1, PLIN3, NCOA3, CHD4, GPRC5A, COL9A3, MT1F, ITGBL1, PERP, TFAM, HMGA1, EIF1AX, DSP, NCK2, CYBA, SPRY2, LY6E, DPEP1, AHNAK2, PTER, UBR5, COMP, EIF5A, NRCAM, CYP4B1,
FOXO3, FTH1, CSNK1E, TMEM243, ABHD2, PCDH9, MMD, AKAP9, ALDH2, PSME4, DNMT1, CCL4, AZU1, PRNP, F2RL1, LHFPL2, BCL3, GAREM1, MT1E, DKFZP586I1420, ELN, GNAO1, EPS8L2, MMP2, DENND1B,
DNAJA1, DEFA6, WSB1, TBC1D9, HNRNPA0, LCN2, CEP350, GATAD2A, MTCL1, PER2, PLK2, AQP3, HLA-DQA1, ADGRG2, PDE4DIP, MAFF, RYBP, PRKAR2B, ID2, ANPEP, CTSD, PLAUR, RC3H2, IL1B, SERPING1

Decreased expression (226):
GAPDH, PAN2, HBB, CXCL12, IGFBP5, HOPX, PRAME, FIS1, CXCL10, DNAJA3, CEACAM6, CD200, PLAT, HOXB7, TSPAN7, MAL, TYRP1, SNX11, CXCL9, RPS5, PRDX2, S100A7, HPGD, ARID4A, PON3,
IFI44L, ANO10, S100A8, IMPDH2, MAP7, C1orf115, TRMT2B, TP53I3, MAGEA3, PDGFD, ADH5, DNMT3A, GPA33, S100A9, SELL, MRPL19, S100A12, TNFSF10, CDC42EP3, TSPAN13, TMEM176A, PBLD, CA2, GZMA, NIBAN1,
KIFAP3, AKT3, CXCL11, CDKN2C, SLC26A3, ROBO1, GATM, ADGRE1, DCT, HPF1, PRIM1, MXRA7, GREM1, FEZ1, DAXX, DPYD, CD40, TCEA1, DPYSL3, PLAGL1, NDUFB5, GSTA1, LGALS1, NIPSNAP1, CDC20,
RALB, IKBKE, CSTA, SPRR1B, NPR3, SLC6A8, C1orf56, DDIT4, CHN2, REG3A, TFF3, TIMM9, CSRP3, CCL5, NKG7, RPL29, GREB1, BTN3A2, GCH1, CITED2, PSMD10, GATD3, AQP1, ANXA3, CD48,
COMMD8, RAB38, RPS17, EIF2D, PTK2, RNF144A, PEA15, EPHB2, BANK1, PILRB, LRRC17, PROM1, ADAT1, TPSAB1, JCHAIN, ECI2, PBX1, PGAP3, TNIP1, ABHD10, MAB21L2, MEIS1, NPL, CNPY2, ACP3,
GRB7, PCYOX1L, HLA-DOB, SERPINB9, EIF3D, HSDL2, CSAD, AHSP, ERLIN2, JAM2, FABP1, H2AC25, ELANE, AK4, THYN1, TMOD1, NTS, PRDX4, NUP37, HCP5, RPL36, CEACAM5, ZG16, SULT1B1, CEP15,
COX15, MDFIC, PSIP1, ZBED8, TP63, PEX2, SLC15A2, PSMB3, TIA1, GSTM3, GNAS, PDZK1IP1, ALCAM, ERAP2, REG1B, LGALS13, TOX, DNAJC12, HCRT, GUSBP3, KYNU, LBH, TCIM, ENO1, GIMAP6,
PLSCR3, RPL10, HILPDA, SV2A, ZDHHC6, LEFTY1, SARS1, NSG1, PRTN3, TCTN1, HMGN2, CCNG1, EMX2, GLB1L2, ADAMDEC1, COL4A3, LTF, PFDN5, DUOX2, GIMAP4, NCALD, MRPL40, PMEL, GUK1, SLC17A3,
CYBRD1, HLA-F-AS1, RPL10A, GCA, PADI2, ATP5F1C, PDAP1, GRIA2, MTMR11, ADRA2A, CDCA4, RAD23A, THOC5, DUSP22, UGT2B17, PIP5K1B, HOXC6, STON1, PLPBP, CCL19, GUCY2C, MT1G, ARHGAP25, ANK2, TMSB15A,
CAMK2N1
